Organism: Homo sapiens
Source: Enrichr library LINCS L1000 Chem Pert
Set type: genes differentially expressed after treatment with a drug or compound
Resource: https://clue.io/

Up-regulated or higher (123):
AASS, ABCF2, ADAMTS7, AHCYL2, AK2, ALG12, AP2S1, APBA1, ARHGAP33, ARHGAP35, ARID4B, ARID5B, ASB8, ASIC2, ATF2, ATXN1, AURKA, AVP, B4GALT4, BAP1, BCL6, C11orf71, C1orf115, C1QA, CALU,
CBLL1, CCDC59, CCL19, CCND2, CD163, CD44, CDH3, CEP76, CHAC1, CHD8, COL1A1, CPD, CUL4B, CUL5, CYLD, CYP4F11, CYTH1, DAPK1, DCAF11, DHRS7, DNMT1, DSN1, DUSP26, EN1, EPS8L1,
FBXO9, FKBP1A, FOXC2, GABRB3, GCLC, GLRX, GLUL, GYS1, H2BC8, HIC2, HNRNPA3, HSPB3, HUNK, HUS1, IGF1R, IGF2R, IL17RC, IPO9, ITCH, ITM2B, JPT2, JUN, KAT8, KCND2, KCNMA1,
KDELR2, KIF18B, KLF9, KRT19P2, KRT5, LAMP2, LAP3, MPP3, MTCL1, NOX4, NPRL3, NR3C1, NTRK2, NUP37, OGFOD1, PATJ, PDE4DIP, PGAM1, PGGT1B, PKLR, PPFIBP2, PPIA, PPIL2, PPP1CA, PPP2R5B,
PPP2R5C, PPP6R1, PRCP, PROM1, PRPF18, PSG1, PTGES, PTMA, RAB27A, RBM6, SFI1, SFRP1, SMC1A, SMYD3, STUM, TACC2, TCP10L3, TFDP2, TRAP1, UBOX5, ZNF132, ZNF329, ZNF407

Down-regulated or lower (90):
AAK1 ADAMTS2 ADGRB1 AJAP1 AKR1C1 AKR7A3 AP3S2 APRT ASS1 ATP6V1C1 ATXN7L1 BABAM2 BAHD1 BANF1 BBIP1 BCL2L1 BMP2K C19orf53 C6orf62 CACNB1 CALM1 CALR CAPZA1 CCDC144A CCDC25
CD24 CD320 CDC40 CDH2 CENPC CIB2 COBLL1 CRY2 CSNK1G2 CTNND1 DLX5 DNAI1 DNAI2 DNTTIP2 DOC2B DOCK6 DOHH DYNC2LI1 EFCAB14 EHD1 EIF4B EML3 EVA1B EXTL1 FCAR
FPGS GAPDH GAR1 GATD3 GNAT1 GP2 GRN GYPA GZMB HDC HFE HNRNPL HSPH1 IFNA2 IGHM KDSR LGALS8 LINC00472 LST1 MELK NQO2 NTRK2 NUS1P3 PIK3R4 PLS1
PPP1R12B PRB1 QTGAL RECK SDHB SMARCA4 STX1A TLR4 TRIM23 WDTC1 ZNF783 ZNF79 ZNHIT2 ZNHIT3 ZNHIT6

Gene list: CPC006 WSUDLCL2 6H-BRD-K04853698-10.0
